Organism: Homo sapiens
Source: Enrichr library LINCS L1000 Chem Pert
Set type: genes differentially expressed after treatment with a drug or compound
Resource: https://clue.io/

Up-regulated or higher (28):
AAMDC ADH1B ATF3 ATP1B1 CCDC85B CXADR CYB5A FABP4 FAM50A FHL1 GPRC5A GPX2 GPX3 LAGE3 LDLR LGMN LIMCH1 NSDHL PEX11A PGK1 PROM1 REG1A SGCB SQLE TIMP3
TOB1 TUBA1A UBQLN2

Down-regulated or lower (45):
- SPATS2L (spermatogenesis associated serine rich 2 like)
- IFI16 (interferon gamma inducible protein 16)
- CA12 (carbonic anhydrase 12)
- KRT17 (keratin 17)
- PKP1 (plakophilin 1)
- MUC5B (mucin 5B, oligomeric mucus/gel-forming)
- IGF1 (insulin like growth factor 1)
- ANPEP (alanyl aminopeptidase, membrane)
- PRKCH (protein kinase C eta)
- ASPM (assembly factor for spindle microtubules)
- ARG1 (arginase 1)
- SORL1 (sortilin related receptor 1)
- PLAAT4 (phospholipase A and acyltransferase 4)
- RAD51AP1 (RAD51 associated protein 1)
- TIMM9 (translocase of inner mitochondrial membrane 9)
- APOE (apolipoprotein E)
- WFDC2 (WAP four-disulfide core domain 2)
- CCND2 (cyclin D2)
- IGF2BP3 (insulin like growth factor 2 mRNA binding protein 3)
- TRIP6 (thyroid hormone receptor interactor 6)
- EFS (embryonal Fyn-associated substrate)
- NMI (N-myc and STAT interactor)
- POLE2 (DNA polymerase epsilon 2, accessory subunit)
- PTN (pleiotrophin)
- DLGAP5 (DLG associated protein 5)
- NDP (norrin cystine knot growth factor NDP)
- CBR3 (carbonyl reductase 3)
- KIF20A (kinesin family member 20A)
- SUB1 (SUB1 regulator of transcription)
- HSPA8 (heat shock protein family A (Hsp70) member 8)
- FABP5 (fatty acid binding protein 5)
- PBK (PDZ binding kinase)
- TFAP2C (transcription factor AP-2 gamma)
- TACSTD2 (tumor associated calcium signal transducer 2)
- NEFH (neurofilament heavy chain)
- FOXM1 (forkhead box M1)
- COL6A2 (collagen type VI alpha 2 chain)
- NCALD (neurocalcin delta)
- DPYSL3 (dihydropyrimidinase like 3)
- ST3GAL6 (ST3 beta-galactoside alpha-2,3-sialyltransferase 6)
- IKZF1 (IKAROS family zinc finger 1)
- MDK (midkine)
- CEP55 (centrosomal protein 55)
- AQP3 (aquaporin 3 (Gill blood group))
- GABBR2 (gamma-aminobutyric acid type B receptor subunit 2)

Gene list: LJP006 MDAMB231 24H-XMD-1150-0.37
